Organism: Homo sapiens
Source: CM4AI KOLF21J CRISPRi Gene Perturbation Atlas, Harmonizome

Up-regulated genes (241):
ACADL, ACKR2, ADAM8, ADCYAP1, ADGRG7, AKAP1, AKR1B10, AKR1B15, AMOT, AMTN, APOD, APOH, ATOH8, ATP5IF1, AVPR1B, BARX2, BBIP1, BMP5, C11orf96, C6orf118, C6orf58, CBLN3, CCDC88C, CCL15, CCL25,
CD300A, CD3D, CDKN2A, CELA2A, CFAP206, CFAP53, CH25H, CIDEA, CIMIP3, CIMIP4, CIMIP5, CISH, CLDN23, CLEC19A, CLEC1A, CLPSL2, CLUH, CMTM7, CNKSR2, COA8, COXFA4L2, CPD, CRACR2B, CTSF, CXCL16,
CYP26B1, DCSTAMP, DCTN2, DEFB108B, DHFR2, DIP2C, DLX3, DMRTC2, DNAH12, DPH1, DPPA3, DRD5, DSCC1, EDAR, EFCAB3, ELAVL1, ELOA2, ERICH3, EXOC3L1, FAM133A, FAM43B, FIBIN, FLG, FOSB, FOXA1,
FPR1, FPR2, FRMD7, FUT3, GAA, GABRG1, GAL3ST1, GALNT5, GALR3, GARIN6, GBA3, GCM2, GFUS, GGTA1, GINS2, GLIPR1, GOLM1, GPR31, GPR33, GTSF1, HAPLN2, HAS1, HEATR9, HGD, HSF2BP,
HTR3C, IGFL2, IL17B, IL19, IL22RA1, IRAK1BP1, IRF5, IST1, ITGA8, KCNA3, KCNK9, KCNS1, KLC1, KLK7, KLLN, LACTB, LAMP5, LAPTM4B, LCN12, LDLRAD1, LILRB3, LTK, LYZL6, MAGEE2, MARCOL,
METAP2, MFHAS1, MPI, MPL, MR1, MS4A4A, MS4A6E, MSX1, MUC13, MYH15, MYOM3, NANOS2, NARF, NCR3LG1, NECTIN4, NFYC, NKPD1, NLRP14, NLRP9, NPHS2, NPPA, NSUN5, NTMT2, NTN5, NUTM2A,
NXPH3, OCIAD2, OR6C75, PANK4, PARD6B, PCDHB5, PCDHGA2, PCDHGB2, PCDHGC4, PHOX2A, PIK3R6, PITX2, PKHD1, PLEKHD1, PNPLA1, PODNL1, PON3, POSTN, PPP1R3A, PPP1R3G, PRDM13, PROKR1, PRPF6, PRPH, PRSS22,
PTGDS, RAB44, RCVRN, RFPL2, RGPD5, RGS12, RIT1, RNF112, SCARA5, SCG2, SDSL, SEMA5B, SEPTIN14, SFXN3, SHE, SIAH3, SIPA1L2, SLC17A8, SLC25A31, SLC6A13, SLC7A4, SLU7, SNTN, SPI1, SPINK14,
SPINK4, SPRN, STMN4, SURF1, TACSTD2, TAF9B, TBX10, TBX15, TBX3, TCIM, TEX12, TGM3, THOC3, TMC8, TMEM132C, TMEM254, TMEM52B, TMEM86A, TMIE, TMPRSS3, TNFRSF17, TNR, TRIM10, TRIM7, TRPC4AP,
TRPM5, TTC36, TUBB8, TULP3, UBE2L5, UBE2U, UBE3D, USP32, UTP6, WDFY4, WDR93, WHR1, WNT10B, XPR1, ZBED6, ZNF48

Silenced gene: INKA1
